# CPC017 MCF7 24H-yc-1-10.0

Organism: Homo sapiens
Source: Enrichr library LINCS L1000 Chem Pert
Set type: genes differentially expressed after treatment with a drug or compound
Resource: https://clue.io/

Up-regulated or higher (157):
DYRK1B, ECEL1, ZSWIM1, ALG12, LOX, UBR7, ACSBG1, UBQLN2, AP2S1, B9D2, KRT5, ZXDC, ID3, SYNRG, APBA1, AAK1, CDK10, IL16, DPF2, KCNK7, JPT2, SNHG32, KNL1, CASC3, C1orf35,
PTPN21, CA4, IL21R, ABCA5, HLTF, ASAP2, CAV2, ENDOU, APOE, ITCH, ADH5, ATP2B1, IL22RA1, CALU, L1CAM, ASMTL, EPOR, BBS4, ARMC6, PKP3, TBC1D1, CEP76, ZSCAN5A, HAVCR1, PRDM5,
WASHC3, SLC26A1, ZNF329, ATXN2L, COPZ1, OPRM1, LAMB4, TMEM59L, CARD8, DXO, HSPG2, SLC14A2, HSPH1, CTSL, PRDM9, NOX4, CNPPD1, ATP2B2, CPD, KCNA3, PPIA, TRIM13, TF, ZWINT, KDM6A,
CCL17, TAF6, GNAT1, DTX2, AHR, MEAK7, ZNF821, EIF3B, CREB3L1, ANK2, CAPZA2, ZXDB, FAM149B1, RAB3GAP2, IFNW1, HSPA13, HUS1, ZNF492, TMT1A, PTPN22, ATP6V0A1, PRPF18, KAZALD1, IFT122, AKR1B1,
DDX31, HUNK, SND1-IT1, PLPBP, DMWD, OGT, KAZN, KCNJ12, ERG, APOA1, ALOX5AP, CYP51A1, ARIH1, GALR2, CACNA1I, NPAS2, ID4, CD44, BMP10, NOS2, HEBP1, FERMT2, MAGI1, UBE2C, PLEKHH3,
COLGALT2, PTMA, DLEC1, PAX8, COMMD8, FOXC2, NOP14-AS1, WFDC8, PREPL, TCF12, TP53BP1, DTNA, ZBTB24, DDB2, AASS, ITGB4, CAPG, KCNMA1, SH3BP5, CDKN2D, FAM131B, PPFIBP2, LOXL1, ZWILCH, HEXB,
RTN3, KIRREL1, ARPC2, HLF, PRX, HBB, BHLHE40

Down-regulated or lower (127):
ASMT, CDC14A, JADE2, ATP4A, FGFR2, CNIH1, ZSCAN12, EML3, LSR, ATP2A3, AMZ2, DCBLD2, HGF, DIAPH1, NTRK2, DSP, EFCAB14, CAMSAP1, FBXO11, HES1, DOCK5, STAT5B, CD7, GPAA1, MINDY1,
DEGS1, ASB1, ACVRL1, CHEK2, DNAH17, CASKIN2, ZNF79, CALR, CSNK2A1, ADGRB3, ARAP2, KLF9, ARPP19, SUGCT, CSH1, ARHGAP35, EGR1, PUM2, C2CD2, NET1, AKAP13, AASDHPPT, CD86, POP4, TRAPPC6A,
ALDH3B1, EIF3M, GFI1B, GNAS, CENPC, COG7, ZNHIT2, ZNHIT3, MSRA, GPR161, C9ORF38, ZC2HC1C, MIF, DEFB1, CENPN, HCG4, CASP10, CADM4, UFM1, CD81, TMCO1, GPR37L1, CLCC1, UTP25, CDC25B,
HFE, BABAM2, CAPRIN1, H4C4, ABCB8, CD6, FBXW7, DLGAP5, HIKESHI, CELA2B, NUSAP1, EDN1, ANKRD12, STK25, ALDOC, CDYL, FAM13A, CCT8L2, LYRM9, ALG8, NUP93, HROB, MSH6, MNAT1, GATA3,
ATXN7L1, INTS15, AP3S2, CCDC93, EID1, FBRS, ANKRD10, NPC1, GPER1, GPRC5B, GNG11, CIB2, CLINT1, DAXX, LAGE3, GAR1, CHD3, NOP14-AS1, ANKRD36BP2, ZNHIT6, EXTL1, DHRS2, ZNF783, ATP9A, CAPNS1,
CD3G, CD68
